# eldeline-3925

Organism: Homo sapiens
Source: Harmonizome dataset CMAP Signatures of Differentially Expressed Genes for Small Molecules
Set type: small molecule perturbation
Association: gene-small molecule associations by differential expression of gene following small molecule perturbation
Measurement: gene expression by microarray

Increased expression (98):
LIMK1 TAPBP PPARD NR4A2 KIF25 MSI1 ACTA2 SMR3B SYNDIG1 MDFI CCDC85B FGF2 C3AR1 KLK3 H2AC4 MYH14 GPC3 KCNJ2 COL1A1 AKAP8L RETN OXCT2 TBCD CPLANE1 KCNC1
PIDD1 LIMD1 ELAVL3 ARFGEF2 CTIF XRCC4 FLJ11292 AMH SLC39A9 PMS2P3 MIER2 S100A7 PRB1 PKNOX2 RUNX1 LAT2 GHRHR CCDC57 INA ERCC2 POLL CHRNA2 CD70 CYP2W1 MMP13
N4BP2L2-IT2 GABRQ KRIT1 FOXG1 ATP8A2 PLEKHG3 IL11RA USP29 TAS2R4 GRM1 SLC34A2 INHBE MAP2K7 MC2R CLEC3B TNFRSF4 TRO NR1I2 ALDOB SPAG6 ICOSLG SSX3 SSX1 FXYD2 INHBC
GP2 TP63 SAFB VCL MT4 INPP5J WNT16 GAL3ST4 SLC66A1 KCNIP1 IGFALS SERHL2 TK2 TBXA2R SLC45A2 CYP2C9 GPR12 NR6A1 ST6GAL1 ERC2-IT1 S100A8 MC5R INE1

Decreased expression (99):
ABCA7, ABHD17B, ACP3, ALPK1, ANKZF1, AP1S1, ARC, B3GNT2, B3GNT3, BTBD8, C8orf44, CD82, CDC42EP1, CHM, CLBA1, CLCN6, CLDN1, CMKLR2, CNNM4, CNTFR, CORO7, CORT, CSF1R, CTRL, CYP1A1,
CYP26A1, DENND2B, DUSP2, DUSP9, DYRK3, EDN1, EML4, EPB41L2, FAM131A, FBXW7, FKBP10, FOXN2, GATA4, GDAP1, GMPR, GREB1L, H4C6, HMOX1, HOXA4, HTR1F, IFI6, KCNF1, KCNK5, KRT83, LIF,
LMAN1, LMNB1, LRRC37A3, LRRC61, MAGEB2, MDM4, MOB3B, NECTIN3, NEK11, NELL2, NIPAL2, OCA2, OR2B6, PCDHB3, PHLPP1, PIP5K1A, PLCD1, PSCA, RAD54L2, RCAN3, RFXAP, RNASEL, RNF122, RNF126P1, RPGRIP1L,
SELL, SIRAL2, SLC52A1, SLN, SMIM14, STAG3L4, TBC1D19, TENT5C, TET3, TMEM209, TNKS2, TRAPPC14, TTC33, VEZT, VIM, WDR25, XAB2, YY2, ZDHHC14, ZFHX2, ZNF230, ZNF37BP, ZNF682, ZSWIM1
